Organism: Homo sapiens
Source: Harmonizome dataset NIBR DRUG-seq U2OS MoA Box Gene Expression Profiles
Set type: drug perturbation
Association: gene-drug perturbation associations by differential expression of gene following drug perturbation
Measurement: gene expression by RNA-seq

Increased expression (143):
- RPS15 (ribosomal protein S15)
- RPLP2 (ribosomal protein lateral stalk subunit P2)
- RPS27 (ribosomal protein S27)
- RPL38 (ribosomal protein L38)
- C19orf33 (chromosome 19 open reading frame 33)
- FAU (FAU ubiquitin like and ribosomal protein S30 fusion)
- ROMO1 (reactive oxygen species modulator 1)
- UBA52 (ubiquitin A-52 residue ribosomal protein fusion product 1)
- RPS29 (ribosomal protein S29)
- RPL37A (ribosomal protein L37a)
- MT1E (metallothionein 1E)
- LGALS1 (galectin 1)
- S100A2 (S100 calcium binding protein A2)
- RPL36 (ribosomal protein L36)
- RPL18A (ribosomal protein L18a)
- RPL37 (ribosomal protein L37)
- COX5B (cytochrome c oxidase subunit 5B)
- RPL28 (ribosomal protein L28)
- RPLP1 (ribosomal protein lateral stalk subunit P1)
- RPS21 (ribosomal protein S21)
- RPL35A (ribosomal protein L35a)
- POLR2L (RNA polymerase II, I and III subunit L)
- PSMB6 (proteasome 20S subunit beta 6)
- COX6B1 (cytochrome c oxidase subunit 6B1)
- NDUFA11 (NADH:ubiquinone oxidoreductase subunit A11)
- UQCR10 (ubiquinol-cytochrome c reductase, complex III subunit X)
- RPL18 (ribosomal protein L18)
- VPS28 (VPS28 subunit of ESCRT-I)
- RPS3 (ribosomal protein S3)
- RPS9 (ribosomal protein S9)
- RPS10 (ribosomal protein S10)
- TMEM258 (transmembrane protein 258)
- S100A6 (S100 calcium binding protein A6)
- NME1 (NME/NM23 nucleoside diphosphate kinase 1)
- NDUFA9 (NADH:ubiquinone oxidoreductase subunit A9)
- SSR4 (signal sequence receptor subunit 4)
- UBB (ubiquitin B)
- TIMM17B (translocase of inner mitochondrial membrane 17B)
- TMSB10 (thymosin beta 10)
- RPL8 (ribosomal protein L8)
- NDUFB10 (NADH:ubiquinone oxidoreductase subunit B10)
- MYL12B (myosin light chain 12B)
- NDUFA3 (NADH:ubiquinone oxidoreductase subunit A3)
- C12orf57 (chromosome 12 open reading frame 57)
- RPL19 (ribosomal protein L19)
- NDUFB9 (NADH:ubiquinone oxidoreductase subunit B9)
- UQCR11 (ubiquinol-cytochrome c reductase, complex III subunit XI)
- PRDX5 (peroxiredoxin 5)
- ELOB (elongin B)
- COX8A (cytochrome c oxidase subunit 8A)
- FTL (ferritin light chain)
- ATP5F1E (ATP synthase F1 subunit epsilon)
- ANAPC11 (anaphase promoting complex subunit 11)
- UQCRQ (ubiquinol-cytochrome c reductase complex III subunit VII)
- COX6A1 (cytochrome c oxidase subunit 6A1)
- GSTP1 (glutathione S-transferase pi 1)
- RPL35 (ribosomal protein L35)
- MZT2B (mitotic spindle organizing protein 2B)
- TIMP1 (TIMP metallopeptidase inhibitor 1)
- ATP5MF (ATP synthase membrane subunit f)
- HDGF (heparin binding growth factor)
- RUVBL2 (RuvB like AAA ATPase 2)
- EDF1 (endothelial differentiation related factor 1)
- RPL27 (ribosomal protein L27)
- UBL5 (ubiquitin like 5)
- COX4I1 (cytochrome c oxidase subunit 4I1)
- PSMC3 (proteasome 26S subunit, ATPase 3)
- RPS14 (ribosomal protein S14)
- MRPL40 (mitochondrial ribosomal protein L40)
- PFDN5 (prefoldin subunit 5)
- PAGE2B (PAGE family member 2B)
- ZNRD2 (zinc ribbon domain containing 2)
- ANXA2 (annexin A2)
- ZNF593 (zinc finger protein 593)
- TSTD1 (thiosulfate sulfurtransferase like domain containing 1)
- HSD17B10 (hydroxysteroid 17-beta dehydrogenase 10)
- MRPL52 (mitochondrial ribosomal protein L52)
- ERGIC3 (ERGIC and golgi 3)
- PTRHD1 (peptidyl-tRNA hydrolase domain containing 1)
- NDUFC2 (NADH:ubiquinone oxidoreductase subunit C2)
- PHPT1 (phosphohistidine phosphatase 1)
- GSTO1 (glutathione S-transferase omega 1)
- NDUFA2 (NADH:ubiquinone oxidoreductase subunit A2)
- GADD45GIP1 (GADD45G interacting protein 1)
- SNRPD2 (small nuclear ribonucleoprotein D2 polypeptide)
- COXFA4 (cytochrome c oxidase associated subunit FA4)
- ZNF90 (zinc finger protein 90)
- ZNHIT1 (zinc finger HIT-type containing 1)
- RACK1 (receptor for activated C kinase 1)
- SPANXB1 (SPANX family member B1)
- NDUFA13 (NADH:ubiquinone oxidoreductase subunit A13)
- RPL15 (ribosomal protein L15)
- TNNI3 (troponin I3, cardiac type)
- NDUFB7 (NADH:ubiquinone oxidoreductase subunit B7)
- UQCRH (ubiquinol-cytochrome c reductase hinge protein)
- RPL34 (ribosomal protein L34)
- RPS15A (ribosomal protein S15a)
- MRPS21 (mitochondrial ribosomal protein S21)
- DDTL (D-dopachrome tautomerase like)
- LAMTOR4 (late endosomal/lysosomal adaptor, MAPK and MTOR activator 4)
- NAA38 (N-alpha-acetyltransferase 38, NatC auxiliary subunit)
- POLR2E (RNA polymerase II, I and III subunit E)
- RPL13A (ribosomal protein L13a)
- RPL41 (ribosomal protein L41)
- BOLA2B (bolA family member 2B)
- RPL7A (ribosomal protein L7a)
- NAA10 (N-alpha-acetyltransferase 10, NatA catalytic subunit)
- TALDO1 (transaldolase 1)
- ATP5ME (ATP synthase membrane subunit e)
- BLVRB (biliverdin reductase B)
- DMAC1 (distal membrane arm assembly component 1)
- MTLN (mitoregulin)
- NOSIP (nitric oxide synthase interacting protein)
- CCDC142 (coiled-coil domain containing 142)
- RPS7 (ribosomal protein S7)
- KRT18 (keratin 18)
- RNASEH2C (ribonuclease H2 subunit C)
- POLR2G (RNA polymerase II subunit G)
- YIF1A (Yip1 interacting factor homolog A, membrane trafficking protein)
- RBX1 (ring-box 1)
- TIMM10 (translocase of inner mitochondrial membrane 10)
- RPS17 (ribosomal protein S17)
- NDUFS7 (NADH:ubiquinone oxidoreductase core subunit S7)
- RPS13 (ribosomal protein S13)
- SF3B5 (splicing factor 3b subunit 5)
- KRT17 (keratin 17)
- C19orf53 (chromosome 19 open reading frame 53)
- RPS18 (ribosomal protein S18)
- RPSA (ribosomal protein SA)
- CCNI (cyclin I)
- ATOX1 (antioxidant 1 copper chaperone)
- ALKBH7 (alkB homolog 7, RNA demethylase)
- MRPL36 (mitochondrial ribosomal protein L36)
- RPL30 (ribosomal protein L30)
- PSMB1 (proteasome 20S subunit beta 1)
- TMEM9 (transmembrane protein 9)
- SUPT4H1 (SPT4 homolog, DSIF elongation factor subunit)
- TMEM256 (transmembrane protein 256)
- MVP (major vault protein)
- NEDD8 (NEDD8 ubiquitin like modifier)
- C5orf46 (chromosome 5 open reading frame 46)
- LAGE3 (L antigen family member 3)
- BLOC1S1 (biogenesis of lysosomal organelles complex 1 subunit 1)

Decreased expression (21):
- ZNF740 (zinc finger protein 740)
- MYL6 (myosin light chain 6)
- KPNB1 (karyopherin subunit beta 1)
- MAGED1 (MAGE family member D1)
- PKM (pyruvate kinase M1/2)
- FSCN1 (fascin actin-bundling protein 1)
- PPM1G (protein phosphatase, Mg2+/Mn2+ dependent 1G)
- TLN1 (talin 1)
- CBX4 (chromobox 4)
- DNMT1 (DNA methyltransferase 1)
- PHGDH (phosphoglycerate dehydrogenase)
- ATP6V0C (ATPase H+ transporting V0 subunit c)
- ANXA5 (annexin A5)
- STIP1 (stress induced phosphoprotein 1)
- PXDN (peroxidasin)
- UBAP2 (ubiquitin associated protein 2)
- MCM3 (minichromosome maintenance complex component 3)
- TARDBP (TAR DNA binding protein)
- DDB1 (damage specific DNA binding protein 1)
- LIN28A (lin-28 RNA binding posttranscriptional regulator A)
- SPARC (secreted protein acidic and cysteine rich)

Gene list: BC-88-KT45_1uM
Dose=1uM, Agk-2, SIRT2;SIRT inhibitor NAD dependent targeting SIRT2 (Novartis, 2130404)
Link: https://pubchem.ncbi.nlm.nih.gov/compound/2130404
